Gene list: ZNF813
Species: Homo sapiens
Database: Harmonizome dataset CM4AI KOLF21J CRISPRi Gene Perturbation Atlas
Description: zinc finger protein 813.  (NCBI Entrez Gene Database, 126017)
Set type: gene perturbation
Association: gene-gene perturbation associations by differential expression of gene A following perturbation of gene B
Measurement: gene expression by RNA-seq

Increased expression (218):
OR2A1, SLC5A1, TREM2, OR7A10, SLC46A2, OR52A5, CYP2E1, MGAM2, UGT1A7, HES3, SLC6A1, VCX2, KLF17, FPR1, FAM153A, SCARA5, P2RY6, P2RY8, KLHL35, CFHR3, LHCGR, OSGIN1, OR10A6, DNASE1L2, LACTBL1,
MLNR, LGI1, MPL, LGALS4, VCX, SGCG, DHRS9, CXCL1, TNIP3, SLC25A45, SH2D7, SH2D5, GJA10, OR2J2, KCNJ1, BMP8A, SSTR4, GPR21, DSPP, PTTG2, LOC124901872, CALHM5, RTL9, SMIM40, RAB6D,
PWWP3B, IRAG2, GBP2, LTB4R2, SPI1, ODAPH, H3-4, EXOC1L, DEFB109B, LOC124902436, TMA7B, LHFPL7, PEAK3, MUCL3, H2BW2, GARIN6, TCERG1L, TAF9B, TFEC, CACNA1S, ZIC4, CXCL16, OLAH, MAG, TRIM60,
ZNF280A, PRB2, S100B, GSC, IFIT1B, XKR3, GRAP, UGT2B7, GATA4, CNTN6, BEST1, LRRC3C, MTMR11, ATP13A4, RBP4, KRT15, PATE2, COL17A1, RHAG, THBD, ANKS4B, TTC16, KLB, KLK7, TBX1,
HK3, NNMT, HTR4, DEFB134, GABRR1, PCDHGB5, TFAP2B, TCEA3, EDN2, KMO, TBC1D21, FATE1, SCN3A, GOLGA6B, ADAM2, SULT2A1, TAF7L, ADRA1B, CHIT1, CALR3, ZNF648, LOXL4, TYR, EXD1, IRX1,
ISLR2, SERPINB5, ADCY4, LRRN4, TMEM52B, TSSK1B, ZC2HC1B, CHRDL2, CSF1R, CTRB1, SDSL, IFITM10, KCNV1, MESP2, ANGPTL6, SLC4A1, SLC17A8, OR4M2, RBM24, ZIM2, CPO, CHSY3, SLC17A6, OSBPL7, DPYS,
NBPF20, H4C9, ERC1, CD83, MTDH, TNN, MRPL44, PALD1, PHC1, VPS52, TMEM216, IFNGR1, RBM14, TNS4, MGAT5B, BCKDHB, CD8B, UNC13C, RASA4B, ABCG4, TMED6, TMOD4, STK31, DNAJC5G, MGST2,
CCDC152, ASCC2, BIN2, CRIP1, ECE2, NTN1, NEFH, REXO4, GNB3, FBXL20, PTPRA, CREM, SLCO3A1, DIP2C, SNAPC3, AIG1, SCIN, TF, ME3, ASIP, AGAP9, MZF1, MACC1, ELP3, CHMP5,
ALDH6A1, FERMT1, RCHY1, UBQLN1, FAM117A, ATG10, PLEKHB1, TMEM91, ZNF219, CTNS, YARS1, MCF2L2, OPA1, GOLM1, IRAK1BP1, HECTD2, GPR139, GFPT1

Decreased expression (111):
- MIEF1 (mitochondrial elongation factor 1)
- RNF222 (ring finger protein 222)
- SV2C (synaptic vesicle glycoprotein 2C)
- NOX3 (NADPH oxidase 3)
- RP1L1 (RP1 like 1)
- ALX1 (ALX homeobox 1)
- ECEL1 (endothelin converting enzyme like 1)
- SERPINB4 (serpin family B member 4)
- BEST4 (bestrophin 4)
- GDNF (glial cell derived neurotrophic factor)
- IER5L (immediate early response 5 like)
- MAPK11 (mitogen-activated protein kinase 11)
- FRK (fyn related Src family tyrosine kinase)
- ZNF582 (zinc finger protein 582)
- SAMD15 (sterile alpha motif domain containing 15)
- OVOL1 (ovo like transcriptional repressor 1)
- APOA1 (apolipoprotein A1)
- CD1D (CD1d molecule)
- C8orf48 (chromosome 8 open reading frame 48)
- MEP1B (meprin A subunit beta)
- C3orf80 (chromosome 3 open reading frame 80)
- LOC124900192 (uncharacterized LOC124900192)
- P2RY2 (purinergic receptor P2Y2)
- CCDC13 (coiled-coil domain containing 13)
- CD68 (CD68 molecule)
- TMEM229A (transmembrane protein 229A)
- MIA (MIA SH3 domain containing)
- SMTNL1 (smoothelin like 1)
- SLC6A12 (solute carrier family 6 member 12)
- ACSBG2 (acyl-CoA synthetase bubblegum family member 2)
- EDN1 (endothelin 1)
- PLCD4 (phospholipase C delta 4)
- RNF112 (ring finger protein 112)
- FCER1G (Fc epsilon receptor Ig)
- RIIAD1 (regulatory subunit of type II PKA R-subunit domain containing 1)
- DNAH10 (dynein axonemal heavy chain 10)
- SPINK2 (serine peptidase inhibitor Kazal type 2)
- DPEP1 (dipeptidase 1)
- C5orf63 (chromosome 5 open reading frame 63)
- MRPL45 (mitochondrial ribosomal protein L45)
- SRSF5 (serine and arginine rich splicing factor 5)
- ZNF83 (zinc finger protein 83)
- CRB2 (crumbs cell polarity complex component 2)
- SPATA20 (spermatogenesis associated 20)
- UNC93B1 (unc-93B1 regulator of TLR signaling)
- SEC22A (SEC22 homolog A, vesicle trafficking protein)
- DGAT2 (diacylglycerol O-acyltransferase 2)
- TNFRSF10D (TNF receptor superfamily member 10d)
- KBTBD11 (kelch repeat and BTB domain containing 11)
- PPP1R7 (protein phosphatase 1 regulatory subunit 7)
- APOM (apolipoprotein M)
- ATP5MC2 (ATP synthase membrane subunit c locus 2)
- ACMSD (aminocarboxymuconate semialdehyde decarboxylase)
- EIF3F (eukaryotic translation initiation factor 3 subunit F)
- SEMA4B (semaphorin 4B)
- SYNJ1 (synaptojanin 1)
- ATP8B3 (ATPase phospholipid transporting 8B3)
- RAB34 (RAB34, member RAS oncogene family)
- ASB7 (ankyrin repeat and SOCS box containing 7)
- VPS4B (vacuolar protein sorting 4 homolog B)
- MRM3 (mitochondrial rRNA methyltransferase 3)
- CCDC62 (coiled-coil domain containing 62)
- NCMAP (non-compact myelin associated protein)
- IRX3 (iroquois homeobox 3)
- RENBP (renin binding protein)
- NPSR1 (neuropeptide S receptor 1)
- DRP2 (dystrophin related protein 2)
- HACD4 (3-hydroxyacyl-CoA dehydratase 4)
- ACOT13 (acyl-CoA thioesterase 13)
- NIT2 (nitrilase family member 2)
- HMGN4 (high mobility group nucleosomal binding domain 4)
- NIPA2 (NIPA magnesium transporter 2)
- RGS22 (regulator of G protein signaling 22)
- PSD4 (pleckstrin and Sec7 domain containing 4)
- PRSS27 (serine protease 27)
- TP53INP2 (tumor protein p53 inducible nuclear protein 2)
- CRTAP (cartilage associated protein)
- CNNM1 (cyclin and CBS domain divalent metal cation transport mediator 1)
- PCDHA9 (protocadherin alpha 9)
- CALY (calcyon neuron specific vesicular protein)
- B3GNT4 (UDP-GlcNAc:betaGal beta-1,3-N-acetylglucosaminyltransferase 4)
- CERK (ceramide kinase)
- NAGK (N-acetylglucosamine kinase)
- ZNF250 (zinc finger protein 250)
- KLF13 (KLF transcription factor 13)
- RPS2 (ribosomal protein S2)
- NUDT2 (nudix hydrolase 2)
- ZWINT (ZW10 interacting kinetochore protein)
- RAB27B (RAB27B, member RAS oncogene family)
- PLD6 (phospholipase D family member 6)
- GBA1 (glucosylceramidase beta 1)
- UBLCP1 (ubiquitin like domain containing CTD phosphatase 1)
- CDK2AP2 (cyclin dependent kinase 2 associated protein 2)
- TOMM6 (translocase of outer mitochondrial membrane 6)
- BAX (BCL2 associated X, apoptosis regulator)
- TSTD2 (thiosulfate sulfurtransferase like domain containing 2)
- IL17RA (interleukin 17 receptor A)
- UFM1 (ubiquitin fold modifier 1)
- CD81 (CD81 molecule)
- ZNF583 (zinc finger protein 583)
- TASP1 (taspase 1)
- ZNF571 (zinc finger protein 571)
- PDLIM1 (PDZ and LIM domain 1)
- ANKAR (ankyrin and armadillo repeat containing)
- PQBP1 (polyglutamine binding protein 1)
- TRIB3 (tribbles pseudokinase 3)
- CCND2 (cyclin D2)
- DCLRE1B (DNA cross-link repair 1B)
- TUBA1C (tubulin alpha 1c)
- NPIPB4 (nuclear pore complex interacting protein family member B4)
- RPL11 (ribosomal protein L11)
